Organism: Homo sapiens
Source: CM4AI KOLF21J CRISPRi Gene Perturbation Atlas, Harmonizome

Up-regulated genes (239):
RFX3, KLK3, CSAG2, RAX2, CHRND, CSNK2A2, NUDT18, MYH7, CFHR3, CABP4, MAG, LHX6, ARL14EPL, RAF1, ZFPL1, FAM186A, OR1L6, APOL1, PCDHB11, ACTR10, ALDH3A1, C5orf46, CCDC82, PTPN22, MMP20,
WNT11, SNX6, SLC7A4, LAMP5, TNR, PPP2R5A, RPL30, LST1, LBX2, FOXD4L5, PLEKHG3, GPR75, TMPRSS15, ATP13A5, ZFP57, TMPPE, CD300LG, P2RX2, ZNF177, AQP10, MS4A13, TGM6, GCOM1, ADAMTS19, PKD2L1,
LIME1, PNLDC1, EPGN, MBOAT4, GSDMA, HAMP, C9orf78, SPINT3, KCNN4, TGM4, MAJIN, EPO, TNMD, ZBP1, TSPAN32, GH2, SH2B3, PDZRN4, NCOA7, SIX4, SIGLEC16, AADACL3, CPA2, TOX2, PXT1,
PIWIL1, CPLX4, HMX3, OR52N2, CSNK2A2IP, GNG8, TBC1D28, KIF19, OBSCN, C8orf48, OR4M2, BFSP2, DYNAP, GPR173, SUGT1, KRT20, EBNA1BP2, ANKRD40CL, GYPB, ORM2, TUBA4B, C1orf185, NDUFAF6, HEY2, VXN,
TCHH, UGT2B4, DUSP9, PNMA6F, PSKH2, TMCO2, ADAM7, C4orf50, PLEKHF1, ENTPD7, ZCCHC4, PEAR1, KLHL6, UBE2J1, NHLRC4, LPO, ANKRD61, ZNF804B, DUSP29, MEIS1, KLK5, SMPD1, KCNA2, NMUR2, TAS2R5,
C6orf163, OPA3, THRAP3, PTPRH, GRAP, OR6F1, SP9, ITIH2, M6PR, TRIP13, PRSS1, SLCO5A1, CATSPERH, GOLGA8K, RPL11, RPL32, DNASE2B, OTUD7A, OTOP1, ASB12, WDR83OS, TSSK4, MORN5, KRABD4, LAD1,
PROX2, GLRX3, TMEM191B, SCNN1B, TAS2R46, SOX8, NTN5, AIFM3, PIGU, PPP1R3G, FOLR2, CCNI2, LGSN, NYAP2, CLRN1, GALR2, PTGDR, C18orf63, SLPI, ACOXL, SIGLEC10, EIF4E1B, C13orf46, NLRP14, SLC35B4,
CD69, HTR3B, KRTCAP2, COL9A2, CIMAP1D, CARD16, VPS37D, NPIPB5, CCR3, RIMBP3C, ALDH3B1, PCDHGC3, TAS2R40, APOC4, ABCA9, OPTC, PSD2, CRYBB3, UTS2, ADGRE1, NPIPB8, IL10RA, PRR4, SFRP5, HRH4,
DTX3, METTL27, KANTR, ANKRD30B, CRHR1, PCDHA3, H4C12, GUCY1A1, PHF24, TMEM235, SLC38A8, SLC39A5, OCM, FCER2, H4C11, SERF2, TNFRSF14, FAM151A, LCN15, PTCRA, ATP2B3, COL14A1, KCNRG, DMTN, CRYGA,
CFAP276, KCNK13, TEAD1, TTC36, RPA4, CCDC198, TBC1D26, MRM2, HSPB1, OR5B2, LKAAEAR1, OR56B1, SPATA20, HAPSTR1

Silenced gene: CHST6
